Gene set: CPC006 THP1 6H-ski ii-40.0
Species: Homo sapiens
Database: Enrichr library LINCS L1000 Chem Pert
Set type: genes differentially expressed after treatment with a drug or compound
Resource: https://clue.io/

Up-regulated or higher (83):
- FAM120A (family with sequence similarity 120 member A)
- CCDC7 (coiled-coil domain containing 7)
- SLC25A13 (solute carrier family 25 member 13)
- EAF2 (ELL associated factor 2)
- XK (X-linked Kx blood group antigen, Kell and VPS13A binding protein)
- ABCA4 (ATP binding cassette subfamily A member 4)
- CRIPT (CXXC repeat containing interactor of PDZ3 domain)
- ANAPC13 (anaphase promoting complex subunit 13)
- CNOT6 (CCR4-NOT transcription complex subunit 6)
- AGPAT1 (1-acylglycerol-3-phosphate O-acyltransferase 1)
- ABCD3 (ATP binding cassette subfamily D member 3)
- STX1A (syntaxin 1A)
- AKIRIN2-AS1
- ARG1 (arginase 1)
- APOOL (apolipoprotein O like)
- TBC1D1 (TBC1 domain family member 1)
- CDC14A (cell division cycle 14A)
- APMAP (adipocyte plasma membrane associated protein)
- TANK (TRAF family member associated NFKB activator)
- CSTA (cystatin A)
- CBLL1 (Cbl proto-oncogene like 1)
- F7 (coagulation factor VII)
- HMOX1 (heme oxygenase 1)
- HAB1
- DNAJC6 (DnaJ heat shock protein family (Hsp40) member C6)
- PROM1 (prominin 1)
- EIF4B (eukaryotic translation initiation factor 4B)
- IFI44L (interferon induced protein 44 like)
- COMMD4 (COMM domain containing 4)
- ATAD2 (ATPase family AAA domain containing 2)
- GATA2 (GATA binding protein 2)
- EHD3 (EH domain containing 3)
- C5 (complement C5)
- PHC1 (polyhomeotic homolog 1)
- DNMT1 (DNA methyltransferase 1)
- EBNA1BP2 (EBNA1 binding protein 2)
- CXCR5 (C-X-C motif chemokine receptor 5)
- NPAS1 (neuronal PAS domain protein 1)
- ADCY2 (adenylate cyclase 2)
- APLNR (apelin receptor)
- ABR (ABR activator of RhoGEF and GTPase)
- PPP2R5D (protein phosphatase 2 regulatory subunit B'delta)
- TCF12 (transcription factor 12)
- DNTTIP2 (deoxynucleotidyltransferase terminal interacting protein 2)
- PTGDR (prostaglandin D2 receptor)
- ATP2A3 (ATPase sarcoplasmic/endoplasmic reticulum Ca2+ transporting 3)
- CDH3 (cadherin 3)
- HUNK (hormonally up-regulated Neu-associated kinase)
- HK1 (hexokinase 1)
- HUS1 (HUS1 checkpoint clamp component)
- ASRGL1 (asparaginase and isoaspartyl peptidase 1)
- ZXDB (zinc finger X-linked duplicated B)
- ADH5 (alcohol dehydrogenase 5 (class III), chi polypeptide)
- AAK1 (AP2 associated kinase 1)
- ANGEL2 (angel homolog 2)
- APLP1 (amyloid beta precursor like protein 1)
- GBP2 (guanylate binding protein 2)
- ZSWIM1 (zinc finger SWIM-type containing 1)
- C2CD5 (C2 calcium dependent domain containing 5)
- PTBP2 (polypyrimidine tract binding protein 2)
- PTK2B (protein tyrosine kinase 2 beta)
- BTF3P11 (basic transcription factor 3 pseudogene 11)
- CYP2E1 (cytochrome P450 family 2 subfamily E member 1)
- ADGRE5 (adhesion G protein-coupled receptor E5)
- CCL25 (C-C motif chemokine ligand 25)
- MARS1 (methionyl-tRNA synthetase 1)
- CNOT8 (CCR4-NOT transcription complex subunit 8)
- MAIP1 (matrix AAA peptidase interacting protein 1)
- DRD2 (dopamine receptor D2)
- KNL1 (kinetochore scaffold 1)
- TXNRD1 (thioredoxin reductase 1)
- AFF1 (ALF transcription elongation factor 1)
- CLEC16A (C-type lectin domain containing 16A)
- IGHM (immunoglobulin heavy constant mu)
- FRMPD1 (FERM and PDZ domain containing 1)
- ZWINT (ZW10 interacting kinetochore protein)
- ESR1 (estrogen receptor 1)
- AKR1A1 (aldo-keto reductase family 1 member A1)
- TGM3 (transglutaminase 3)
- IFT122 (intraflagellar transport 122)
- CNOT3 (CCR4-NOT transcription complex subunit 3)
- SLC27A3 (solute carrier family 27 member 3)
- ULK2 (unc-51 like autophagy activating kinase 2)

Down-regulated or lower (52):
- ARHGAP33 (Rho GTPase activating protein 33)
- C19orf53 (chromosome 19 open reading frame 53)
- BAZ2A (bromodomain adjacent to zinc finger domain 2A)
- BEND5 (BEN domain containing 5)
- AKR1C1 (aldo-keto reductase family 1 member C1)
- AQP4 (aquaporin 4)
- CD84 (CD84 molecule)
- ZNF148 (zinc finger protein 148)
- ZNHIT2 (zinc finger HIT-type containing 2)
- CDKN1C (cyclin dependent kinase inhibitor 1C)
- INHBA (inhibin subunit beta A)
- GPR88 (G protein-coupled receptor 88)
- LHX1 (LIM homeobox 1)
- EGFR (epidermal growth factor receptor)
- FN1 (fibronectin 1)
- ZNF79 (zinc finger protein 79)
- MOG (myelin oligodendrocyte glycoprotein)
- ZNF783 (zinc finger protein 783)
- CEND1 (cell cycle exit and neuronal differentiation 1)
- CTNND1 (catenin delta 1)
- NUP210 (nucleoporin 210)
- NMT1 (N-myristoyltransferase 1)
- KIF18B (kinesin family member 18B)
- LRRC15 (leucine rich repeat containing 15)
- RBFOX1 (RNA binding fox-1 homolog 1)
- NIPSNAP1 (nipsnap homolog 1)
- EIF4G1 (eukaryotic translation initiation factor 4 gamma 1)
- GRB10 (growth factor receptor bound protein 10)
- API5 (apoptosis inhibitor 5)
- PTPRK (protein tyrosine phosphatase receptor type K)
- ZNF862 (zinc finger protein 862)
- IGFBP6 (insulin like growth factor binding protein 6)
- RBMS1 (RNA binding motif single stranded interacting protein 1)
- RAI14 (retinoic acid induced 14)
- TIMM9 (translocase of inner mitochondrial membrane 9)
- IL1R1 (interleukin 1 receptor type 1)
- LPGAT1 (lysophosphatidylglycerol acyltransferase 1)
- ZNHIT6 (zinc finger HIT-type containing 6)
- LOC100499177
- DAXX (death domain associated protein)
- GOLGB1 (golgin B1)
- ATF7IP (activating transcription factor 7 interacting protein)
- PTPRA (protein tyrosine phosphatase receptor type A)
- P2RY13 (purinergic receptor P2Y13)
- ADRB3 (adrenoceptor beta 3)
- EYA2 (EYA transcriptional coactivator and phosphatase 2)
- ZSCAN12 (zinc finger and SCAN domain containing 12)
- TNFRSF4 (TNF receptor superfamily member 4)
- BAIAP2 (BAR/IMD domain containing adaptor protein 2)
- CASP10 (caspase 10)
- ABHD5 (abhydrolase domain containing 5, lysophosphatidic acid acyltransferase)
- ATP6V1F (ATPase H+ transporting V1 subunit F)
